Gene list: TP53INP2_OE_GDS5054_276_mouse_SKM-Tg - Skeletal muscle
Species: Mus musculus (genes given as human orthologs)
Database: Harmonizome dataset GEO Signatures of Differentially Expressed Genes for Gene Perturbations
Study: GDS5054
Link: http://www.ncbi.nlm.nih.gov/geo/query/acc.cgi?acc=GDS5054
Set type: gene perturbation
Association: gene-gene associations by differential expression of gene A following perturbation of gene B
Measurement: gene expression by microarray

Increased expression (199):
OSBP, TMEM59, MUSK, MSRB1, TMEM45B, BAG1, CIDEA, ARSK, MRPS14, DRAM1, STC1, LMO4, H3C7, SNTB1, CARD11, TAS1R3, TFCP2L1, WDR91, SCD, ADA, SERF2, ACAT1, DNASE2, CD80, NEK8,
TMEM51, TTLL4, CS, CTXN3, KRT73, IL6R, NIP7, PPP1R3A, CCT2, CEBPA, ADIPOQ, RFX7, LRIG3, PRKAR2B, LY75, GABRR2, CHD9, OPRM1, TIMM17A, HP, SLC7A8, SERTAD2, ASB15, TNFRSF1B, OBP2B,
FBXO9, TMEM25, LGALS3, FEV, KANSL3, CD1D, CYTL1, SPINT4, GLB1L2, SPG21, GADD45A, DNAAF5, TMEM219, FASN, TAL2, ROCK2, LNPEP, PNMA3, MSC, KCNA4, PLPPR2, HPD, KMT2C, PNMT, BUB1,
LTB4R, PSMA2, BBS2, SETD5, FOXA1, HACD2, AMN1, SPACA7, HIGD1B, MRPL16, LRRN2, BMP1, DQX1, CDK2, PDGFC, RAB7A, PRXL2A, ITGA7, LMTK3, CYP2F1, CDH4, CCDC110, SLC30A2, FAM47E, GOLM1,
NOC3L, CDK9, TBC1D14, DSG1, FAT2, ALDH3A1, IGSF8, GTF2H5, GPT2, PDE4DIP, RBP4, DDX21, MAPKBP1, SMPD2, REEP1, FMO3, ADCY1, ZFYVE19, H2BC11, GNMT, FMNL3, PYGL, CDKL4, ARRDC2, LEP,
ZWILCH, ING4, MRPL47, RGS6, SLC36A2, EGR1, ARHGEF12, DNPH1, DAGLA, AEBP2, SLC22A12, WNT4, PROM1, ZNF473, EIF2AK2, TSKU, MYBPH, MYO5B, SLC13A2, DNMT3A, CX3CR1, ABI1, ZBP1, ASNS, TRARG1,
CIRBP, CDO1, EIF4A3, TF, CD200R1, SYNC, LCN2, HOXB5, SELENOT, IER2, TRPC7, IL18, PLPPR3, RASSF4, ZCCHC12, SCARA5, KLHDC7A, SLC2A3, CA5B, UBE2U, RHBDL3, GRAMD1B, ZNF282, DUSP7, HOXC5,
LPCAT3, EXOSC6, SLC67A2, FAH, LBP, CACNA1F, MMD, STRA6, NUDT19, MARCHF7, PEG3, P2RX2, ADGRL3, PDE3B, RAB25, ENTPD8, CD28, CHST1, KIAA1191, ZNF598, MOCS2, LGALS4, ACR, DOC2B

Decreased expression (264):
GRB7, CARNS1, PRSS56, PPP1R27, UBXN7, BTBD7, CHID1, IQSEC2, TMEM67, KIF5C, POLR2H, XIRP1, ATP1B2, SLF2, CYP4F22, FAM234A, CPEB1, HNRNPUL1, APOLD1, NEDD9, XBP1, KDM5C, EEF2K, HS3ST3A1, FZD7,
DCTN1, F2R, SFXN3, ZBTB26, KLF4, WLS, CLSTN3, PAX9, FEM1A, BMP15, EPOR, TMEM71, UCHL1, RAE1, ZNF35, ACTG1, DHX37, SLC20A1, ID1, CNKSR3, RBP7, HLA-DQB1, RGS11, LCA5, FAM167A,
ESRRG, ARPP21, FOSL2, PIGK, DDIT4L, FAM110B, CMTR2, KRTAP13-2, IRS1, CD68, PLA2G1B, ERCC2, IFT80, NOTCH3, LIN7B, NT5DC2, ERBIN, IRX3, CTNNA3, ABTB2, ASB18, GPS1, DUSP1, TNFRSF12A, SLC17A5,
COX14, OCIAD2, PPP1R10, WDR59, ANTXR1, TRAT1, PTCH2, SLC7A2, P4HA2, C1GALT1C1, SERTAD4, MND1, GNAI3, GABRG3, WNT3A, GMNN, EMP1, PTGDR2, PHF2, CSTA, COL7A1, TSPAN6, COL6A3, ANKRD2, NINL,
ITGB1BP1, BAG3, FAM76B, ID3, TSHZ1, INSIG1, NRK, ZNF770, GALNTL6, WDFY3, SSBP4, NINJ1, ANKRD61, EDA2R, PTPN3, GIMAP6, PIP, KCNG4, METTL25, IL1RAPL2, PDPR, REXO4, PIK3R6, PLEKHB1, TUFM,
AGBL5, SYT8, MPPED2, CXCL16, NDUFA7, SOS1, DUSP16, TCF20, MSANTD4, IRGM, IBA57, CCN5, PARP10, PLS3, AZIN1, NOXRED1, DACH1, TMEM185B, SLC71A2, KLF2, PRND, ATP6V1A, RANBP6, BTNL9, CYB5B,
SLC7A11, FOXN2, CCDC117, TMEM151A, MAP1B, STAM2, RASD2, PITPNM2, ACTL7A, ZSWIM7, IRX4, TLR1, KIDINS220, CYB5R2, PIK3R5, RAB33B, PWWP2B, PRKAA1, KCNK1, SPEF2, CDH9, SHISA2, METTL8, ZBTB1, STK3,
GEM, FOS, CDK18, SLC4A4, ADCY6, BCL6B, DKK3, NR4A3, GRK1, DNASE1L3, ASAH1, SLC10A3, TPI1, KIF21A, CIAO2B, KDR, GFPT2, ASL, OTUD1, TSPAN8, EXPH5, SLC60A2, ESR1, CD93, TMEM37,
DLX6, SANBR, COQ10B, TRMT5, C3, MED7, FBXW7, DPYSL3, ARL6IP1, MICAL2, CD248, TBC1D4, RABGGTB, CACNA2D3, TMEM158, MMP12, PPFIA2, TRIO, MYOD1, CHAD, ANKRD37, IFT88, USF3, CNPY4, CIMAP1A,
FBXL15, MSS51, COMP, KBTBD4, LRCH2, MRTFA, PHOSPHO2, ANGPT1, KBTBD3, GPR183, PPARGC1B, SAMTOR, SOCS2, NANP, RNF34, AMD1, TMED8, HTRA4, CD4, GCK, GPR65, IL15, DNAJB1, KLHL30, AMY2A,
PIGT, SH2D6, ANKRD1, ACSL3, IFT57, MAN2A1, EMILIN2, NDUFS2, VTN, QRSL1, KLRD1, SLC25A25, KANSL2, LAMB1
